Set: CPC016 HT29 6H-ag 592-10.0
Species: Homo sapiens
Database: Enrichr library LINCS L1000 Chem Pert
Set type: genes differentially expressed after treatment with a drug or compound
Resource: https://clue.io/

Up-regulated or higher (159):
KLHL21, HNRNPAB, EDEM3, GLUL, CAPG, BGN, VAMP2, AKAP8L, HNF4G, ENDOU, INF2, ASRGL1, ALDH3A1, KIF5C, ATP11A, TNK2, CCDC144A, COPZ2, PKP3, ITGB3BP, TCERG1, ACTG1, SZRD1, ARHGAP28, CD44,
BATF, AP2S1, NUP214, APBA1, EP300, ENSA, SH3BP5, ITGB3, ATP6V1E1, MNAT1, LMBR1L, CDC40, HSP90B1, MAIP1, TWF2, FBL, RBMX, XYLB, CCHCR1, ATP6V1C1, PMM2, DNAI2, CA14, CEP68, IL21R,
ESR1, MELK, HSPG2, CDHR1, AASS, AP1M2, CCL25, RTCB, PRCP, CCDC59, PTMA, ALDOB, UBQLN2, CAPZA2, LYRM1, NUSAP1, AMZ2, CNTN1, ASXL2, SYNGR3, ADH5, ITPR1, SPACA9, C6orf62, C11orf71,
ADCY2, JPT2, PLXNA1, ARPC2, HLF, COL1A1, PLS1, SORBS3, PAN2, GLP2R, DCLK1, ERLIN1, DSG2, MSX1, ATP2B2, FN1, HEBP1, ARIH1, CREB3L1, NOTCH1, AKR1B1, GULP1, REG1CP, ARHGEF3, MIA2,
C11ORF48, APEH, HSPH1, MPC2, DDX31, DYNLT1, REEP5, C5, HEMK1, ALOX5AP, BAZ2A, DCN, HLTF, EPOR, APOE, PDIA3, BNC2, RHOV, GALK1, TFDP2, DMWD, CALM3, PTK2B, ASB4, KIRREL1,
C1orf35, HOMER2, UTP14A, CLU, TADA3, GPR22, RNF34, ANKRA2, SOX11, FSCN1, FBXL12, HDC, FOSL2, GDI2, APOO, XPNPEP2, ATG9A, CCR9, MPIG6B, FZD1, ANP32A, POLD4, INTS3, VWA7, POLE2,
LAP3, INVS, TAOK1, GRTP1, PHGDH, BCLAF1, UBE2C, BAP1, TRIM13

Down-regulated or lower (60):
- ELK4 (ETS transcription factor ELK4)
- LAMB4 (laminin subunit beta 4)
- FUT6 (fucosyltransferase 6)
- ATP2A3 (ATPase sarcoplasmic/endoplasmic reticulum Ca2+ transporting 3)
- EBP (EBP cholestenol delta-isomerase)
- TMT1A (thiol methyltransferase 1A)
- DAXX (death domain associated protein)
- SLC26A1 (solute carrier family 26 member 1)
- LINC01565 (long independently transcribed non-coding RNA 1565)
- ITCH (itchy E3 ubiquitin protein ligase)
- CCL8 (C-C motif chemokine ligand 8)
- AAMDC (adipogenesis associated Mth938 domain containing)
- CLEC1B (C-type lectin domain family 1 member B)
- ACVR1B (activin A receptor type 1B)
- SOX11 (SRY-box transcription factor 11)
- COL9A3 (collagen type IX alpha 3 chain)
- TDRD3 (tudor domain containing 3)
- CRYZ (crystallin zeta)
- TEAD3 (TEA domain transcription factor 3)
- DDX3X (DEAD-box helicase 3 X-linked)
- CHKB (choline kinase beta)
- HOOK1 (hook microtubule tethering protein 1)
- ADSL (adenylosuccinate lyase)
- DSP (desmoplakin)
- NRP1 (neuropilin 1)
- SYNRG (synergin gamma)
- CHKA (choline kinase alpha)
- RREB1 (ras responsive element binding protein 1)
- PRMT8 (protein arginine methyltransferase 8)
- CNTNAP1 (contactin associated protein 1)
- ANKRD2 (ankyrin repeat domain 2)
- EFCAB14 (EF-hand calcium binding domain 14)
- CSTF1 (cleavage stimulation factor subunit 1)
- MAPKAPK2 (MAPK activated protein kinase 2)
- MTCL1 (microtubule crosslinking factor 1)
- SPAG7 (sperm associated antigen 7)
- GPRASP3 (G protein-coupled receptor associated sorting protein family member 3)
- PLCB3 (phospholipase C beta 3)
- NUS1P3 (NUS1 pseudogene 3)
- BTBD7 (BTB domain containing 7)
- ABCE1 (ATP binding cassette subfamily E member 1)
- ASMT (acetylserotonin O-methyltransferase)
- GNPAT (glyceronephosphate O-acyltransferase)
- AOAH (acyloxyacyl hydrolase)
- ALDH9A1 (aldehyde dehydrogenase 9 family member A1)
- HSPA1A (heat shock protein family A (Hsp70) member 1A)
- RECK (reversion inducing cysteine rich protein with kazal motifs)
- FCER2 (Fc epsilon receptor II)
- GDPD5 (glycerophosphodiester phosphodiesterase domain containing 5)
- GFPT1 (glutamine--fructose-6-phosphate transaminase 1)
- EGFR (epidermal growth factor receptor)
- CDK16 (cyclin dependent kinase 16)
- ALDOA (aldolase, fructose-bisphosphate A)
- ARL6IP4 (ARF like GTPase 6 interacting protein 4)
- TP53BP1 (tumor protein p53 binding protein 1)
- NRAS (NRAS proto-oncogene, GTPase)
- ATXN2 (ataxin 2)
- CYB5R2 (cytochrome b5 reductase 2)
- SKIC2 (SKI2 subunit of superkiller complex)
- OPRM1 (opioid receptor mu 1)
